Organism: Homo sapiens
Source: Harmonizome dataset LINCS L1000 CMAP Chemical Perturbation Consensus Signatures
Set type: small molecule perturbation
Association: gene-small molecule associations by differential expression of gene following small molecule perturbation
Measurement: gene expression by L1000 assay

Increased expression (197):
ELAVL1, MYH4, RBM25, PGAP1, RPA2, PSRC1, STX16, CLK2, REC8, PIAS3, CHPF2, OBSL1, KLHL12, MDN1, GSTM2, RAD54B, DCAF15, TROAP, GSTM1, UPK1B, PIDD1, TMEM177, CCNL2, GPC1, CBR1,
NUP62, ANAPC1, RPL17, TBC1D2B, PWP2, RBM4, PNN, METTL17, RNF8, SGSM2, GPR173, DHX16, COG4, POLA2, NSUN5P1, ORC2, OR10H2, HSD17B1, PIP4K2B, GCGR, ITSN1, TMEM120B, PGS1, FEZF2, APOBEC3C,
SENP3, MSC, NAXD, CES1, MIEF1, BUB1B, TRPC4AP, COL8A1, HSP90B2P, SH2D2A, MYCN, ST3GAL2, MRPL16, ESPL1, EFNA5, AQP5, METTL13, BUB1, SETD1B, PPP2R1B, PLXNA3, CUL1, FBXO41, C2orf68, BCLAF1,
PSMB5, ALPI, NISCH, SIN3B, PHKG2, TRAM2, SRSF7, GTF2E1, METTL3, IL22RA1, PLK1, PEPD, MLNR, APMAP, WDR59, ZMYM3, PDE6A, THRB, TDP1, EDC3, MEN1, RPLP0, SLC9A3, PSKH1, ITGB5,
AUTS2, AAAS, MACROH2A2, CAPRIN1, MOB1A, ZNF460, UNC119, ABCF2, ARFGEF1, TET3, KLHL3, SLC35C1, RFX7, CFTR, IL12B, RHOD, APOL1, EPHA1, OR7A10, YJU2B, TEAD3, MTERF4, NSUN5, PIGZ, SCP2,
NEIL1, ERCC3, ARHGEF11, ZBTB48, SHANK1, ROS1, CTPS1, MBL1P, CDK3, SON, MRFAP1L1, HTATIP2, PAX9, PSTPIP2, ANTXR1, ZNF587, MYCNOS, NIN, TMEM8B, FAM131B, PHF10, TIA1, ZBED5, HPS5, RPS15,
PLEKHH3, ABI2, FNBP4, SHOX, COASY, SCGB1A1, CKAP5, PRDM13, YIF1B, PRPF40A, STEAP3, DDX52, HOXA10, AMT, BICRA, EFCAB14, VPS33B, TPX2, FAM124B, LPO, RRP1B, PAXBP1, ARPC5, FASTKD1, PRMT2,
GTF2I, SLC16A5, RANBP2, ATAT1, TWIST1, NIF3L1, CDCA3, PNPLA6, STK25, TOP3B, SLC7A6, GALT, ALDH18A1, EXOSC7, POMT1, RCC1, CENPT, UNC119B, H1-3, XPO1, SSB, GEMIN4

Decreased expression (200):
ATF3 FOS MAFF NR4A3 PPP1R15A KLF2 NR4A1 PTN GEM CEBPB IL24 RHOB ARG2 CNPPD1 FN1 DUSP5 UPP1 EIF1 HSPA1L FLT1 RGS5 IL1B MANF IL11 LDLRAD4
MCAM CLCN4 COX6A1 DDOST TSC22D3 SOX9 MMP1 TRIM8 PHLDA1 PRUNE2 TPT1 SYNM FBXL14 FOSL1 SAT1 NFIL3 CSF2 PLAT SERPINB1 TRIB3 IFRD1 KLHL21 SPRY2 UBB KRT34
S100A6 LYZ NR4A2 FICD PLVAP SPARCL1 SHMT2 FSTL1 G6PC2 RYBP DNAJC1 HBEGF EGR1 WDR45 RFC2 FOXF1 CDKN2D IL1RAPL1 NRXN1 PLEKHA5 ZBTB10 ZNF593 FBN2 LMAN1L PDE4D
SSR2 KRAS NFATC1 ARHGEF2 CD55 PLAUR LAX1 PMP22 CXCL2 CREB5 ENOX1 CHAC1 IL33R HMGCS1 BMP2 PTPRE RELN PHC2 SALL1 CX3CR1 ZBTB43 ELMO1 ANKRD11 SNCA RGS2
CYSLTR2 ITGA2 PRR34 CTSL SCN3A GLA COL8A2 DYRK3 NME6 ECI1 OARD1 UPK3A GRM6 PRDM1 KLF12 TTLL7 HBP1 PLK2 HEXB CFAP70 TXNRD1 LARP6 BBOX1 ZNF91 HERPUD1
FGF13 XBP1 LIPF PGF FOXO3 OXSR1 AFF2 NDRG1 DNAJB2 LRRC17 H1-0 CD320 CUBN PCDH12 A2M CHST11 FAIM2 CERS6 EPM2A GPD1L JUND OSBPL10 LIPG KCNG1 ERO1B
LRP2BP CLCN5 EDNRB ABL2 CRISPLD2 YARS1 BHLHE40 KRT75 TACC1 RND1 CLIC1 C9orf78 HSD17B7 NR1D2 THBD WBP2 NUPR1 DDAH1 TBX2 FST AMOT YRDC TBL1X PCP4 REG1A
MT1H SLCO2A1 PKIG TGIF1 CD3E GYPC SDF2L1 CNR2 SRPX TIAM1 PRRG1 PRKACG GSK3B HRH2 HDAC5 RHOA POLA1 PAPPA2 EIF4EBP1 ESM1 SELE SLC34A1 H2AZ1 MBNL2 LIPC

Gene set: BRD-K07307589
